Organism: Homo sapiens
Source: Harmonizome dataset Tahoe Therapeutics Tahoe 100M Perturbation Atlas
Set type: drug perturbation
Association: gene-drug perturbation associations by differential expression of gene following drug perturbation
Measurement: gene expression by RNA-seq

Increased expression (100):
- VCL (vinculin)
- WWTR1 (WW domain containing transcription regulator 1)
- TBC1D8 (TBC1 domain family member 8)
- PLEKHG2 (pleckstrin homology and RhoGEF domain containing G2)
- VMP1 (vacuole membrane protein 1)
- ERRFI1 (ERBB receptor feedback inhibitor 1)
- ACTN4 (actinin alpha 4)
- ASPH (aspartate beta-hydroxylase)
- TXNRD1 (thioredoxin reductase 1)
- RTN4 (reticulon 4)
- SLC4A7 (solute carrier family 4 member 7)
- ARHGAP29 (Rho GTPase activating protein 29)
- NCEH1 (neutral cholesterol ester hydrolase 1)
- CD44 (CD44 molecule (IN blood group))
- CARD18 (caspase recruitment domain family member 18)
- PITPNC1 (phosphatidylinositol transfer protein cytoplasmic 1)
- SPRED2 (sprouty related EVH1 domain containing 2)
- GCNT2 (glucosaminyl (N-acetyl) transferase 2 (I blood group))
- ZNF780B (zinc finger protein 780B)
- ITGB5 (integrin subunit beta 5)
- SMYD3 (SET and MYND domain containing 3)
- DSCAM (DS cell adhesion molecule)
- CSNK1A1 (casein kinase 1 alpha 1)
- FHL2 (four and a half LIM domains 2)
- IMMP2L (inner mitochondrial membrane peptidase subunit 2)
- EFNA5 (ephrin A5)
- MCL1 (MCL1 apoptosis regulator, BCL2 family member)
- DDAH1 (dimethylarginine dimethylaminohydrolase 1)
- JMJD1C (jumonji domain containing 1C)
- NFE2L2 (NFE2 like bZIP transcription factor 2)
- MCTP1 (multiple C2 and transmembrane domain containing 1)
- ITGB1 (integrin subunit beta 1)
- SLC38A2 (solute carrier family 38 member 2)
- TMEM41B (transmembrane protein 41B)
- EXOC6B (exocyst complex component 6B)
- MAP3K20 (mitogen-activated protein kinase kinase kinase 20)
- EIF4G3 (eukaryotic translation initiation factor 4 gamma 3)
- DGKD (diacylglycerol kinase delta)
- KLF7 (KLF transcription factor 7)
- ZFP36 (ZFP36 zinc finger CCCH-type)
- FAM3C (FAM3 metabolism regulating signaling molecule C)
- OSMR (oncostatin M receptor)
- BMP6 (bone morphogenetic protein 6)
- ZC3H12B (zinc finger CCCH-type containing 12B)
- PPP3CA (protein phosphatase 3 catalytic subunit alpha)
- ZBTB20 (zinc finger and BTB domain containing 20)
- ATXN1 (ataxin 1)
- PRELID2 (PRELI domain containing 2)
- SDK1 (sidekick cell adhesion molecule 1)
- BIRC2 (baculoviral IAP repeat containing 2)
- GPRC5A (G protein-coupled receptor class C group 5 member A)
- NFAT5 (nuclear factor of activated T cells 5)
- SMURF2 (SMAD specific E3 ubiquitin protein ligase 2)
- PHF14 (PHD finger protein 14)
- ITGAV (integrin subunit alpha V)
- LUZP1 (leucine zipper protein 1)
- ITGA2 (integrin subunit alpha 2)
- ANO6 (anoctamin 6)
- PRKACB (protein kinase cAMP-activated catalytic subunit beta)
- FOSL1 (FOS like 1, AP-1 transcription factor subunit)
- NPAS2 (neuronal PAS domain protein 2)
- SLC7A11 (solute carrier family 7 member 11)
- SEMA4B (semaphorin 4B)
- SEC14L1 (SEC14 like lipid binding 1)
- HERC4 (HECT and RLD domain containing E3 ubiquitin protein ligase 4)
- FBXL17 (F-box and leucine rich repeat protein 17)
- PTEN (phosphatase and tensin homolog)
- TFPI (tissue factor pathway inhibitor)
- WEE1 (WEE1 G2 checkpoint kinase)
- BCL2L1 (BCL2 like 1)
- UBASH3B (ubiquitin associated and SH3 domain containing B)
- ELL2 (elongation factor for RNA polymerase II 2)
- MOSMO (modulator of smoothened)
- DNMBP (dynamin binding protein)
- SRGAP1 (SLIT-ROBO Rho GTPase activating protein 1)
- ETS1 (ETS proto-oncogene 1, transcription factor)
- METTL15 (methyltransferase 15, mitochondrial 12S rRNA N4-cytidine)
- ZNF644 (zinc finger protein 644)
- TAF1 (TATA-box binding protein associated factor 1)
- NPC1 (NPC intracellular cholesterol transporter 1)
- CDC42BPA (CDC42 binding protein kinase alpha)
- SPIDR (scaffold protein involved in DNA repair)
- SATB2 (SATB homeobox 2)
- FAM120B (family with sequence similarity 120 member B)
- DNHD1 (dynein heavy chain domain 1)
- HIVEP2 (HIVEP zinc finger 2)
- ATM (ATM serine/threonine kinase)
- VPS13B (vacuolar protein sorting 13 homolog B)
- TBC1D5 (TBC1 domain family member 5)
- BPTF (bromodomain PHD finger transcription factor)
- RASAL2 (RAS protein activator like 2)
- NABP1 (nucleic acid binding protein 1)
- F2RL1 (F2R like trypsin receptor 1)
- ARRDC3 (arrestin domain containing 3)
- ANKRD11 (ankyrin repeat domain 11)
- SPRED1 (sprouty related EVH1 domain containing 1)
- ARB2A (ARB2 cotranscriptional regulator A)
- CAB39 (calcium binding protein 39)
- ARHGEF18 (Rho/Rac guanine nucleotide exchange factor 18)
- YAP1 (Yes1 associated transcriptional regulator)

Decreased expression (100):
VIM, HSP90B1, PTMA, AKAP12, SERPINE1, FBL, RPS16, HSPA5, GAPDH, HSP90AB1, TRIO, CANX, KCNMA1, AHNAK, ACTG1, S100A6, ERO1A, SPAG9, ENO1, UACA, TAF1D, FTL, TMSB10, FMNL2, ADM,
HSPG2, KPNB1, LDHA, DDIT4, GOLGA4, PDIA3, PGK1, HSPD1, PSMC4, MYOF, SEPTIN7, MORF4L2, CALR, P4HA1, NAP1L1, ZCCHC7, EEPD1, PKM, P4HB, RNF220, KDM3A, NAV2, LOC112694756, TAX1BP1, ANXA2,
YBX1, RPL35A, PTP4A2, NUCKS1, HSP90AA1, TANC2, CAVIN1, HIVEP3, GNAS, H1-0, SNX14, TPT1, WDR45B, CTSD, RPS24, VDAC1, TMEM123, LRRFIP1, RSL1D1, COL18A1, RPLP0, IGF2BP2, RPS8, CD109, PDIA6,
TTC3, RPS3, GFPT1, WSB1, HNRNPU, WASF2, NPM1, CTBP2, LMNA, SERBP1, RAB1A, SCD, ESYT2, RPS27A, LARS1, UBE2O, BIRC6, CALM2, HMGA1, SMG1, ZMYND8, PTTG1IP, HM13, EPRS1, ANLN

Gene set: Vitamin K4_PANC-1
Vitamin K4 perturbation in PANC-1 cell line (Tahoe Therapeutics)
